Organism: Homo sapiens
Source: Harmonizome dataset NIBR DRUG-seq U2OS MoA Box Gene Expression Profiles
Set type: drug perturbation
Association: gene-drug perturbation associations by differential expression of gene following drug perturbation
Measurement: gene expression by RNA-seq

Increased expression (32):
- RPL28 (ribosomal protein L28)
- CLPTM1L (CLPTM1 like)
- NPC2 (NPC intracellular cholesterol transporter 2)
- SCD (stearoyl-CoA desaturase)
- RPL15 (ribosomal protein L15)
- RPL18A (ribosomal protein L18a)
- RPL13A (ribosomal protein L13a)
- CST3 (cystatin C)
- C12orf57 (chromosome 12 open reading frame 57)
- MDK (midkine)
- RPL23 (ribosomal protein L23)
- PMEPA1 (prostate transmembrane protein, androgen induced 1)
- NOP53 (NOP53 ribosome biogenesis factor)
- HDAC5 (histone deacetylase 5)
- RPL11 (ribosomal protein L11)
- TIMP1 (TIMP metallopeptidase inhibitor 1)
- RPL3 (ribosomal protein L3)
- MT2A (metallothionein 2A)
- NNMT (nicotinamide N-methyltransferase)
- MFAP2 (microfibril associated protein 2)
- RPL37 (ribosomal protein L37)
- DHCR7 (7-dehydrocholesterol reductase)
- WDR45 (WD repeat domain 45)
- GPX4 (glutathione peroxidase 4)
- EEF1D (eukaryotic translation elongation factor 1 delta)
- KRT17 (keratin 17)
- ITGB5 (integrin subunit beta 5)
- RPS3 (ribosomal protein S3)
- RPS16 (ribosomal protein S16)
- RPL18 (ribosomal protein L18)
- SERF2 (small EDRK-rich factor 2)
- RACK1 (receptor for activated C kinase 1)

Decreased expression (19):
JPT1, ANAPC7, TFDP1, EXOSC6, PRDX1, COTL1, EBNA1BP2, HNRNPA2B1, DNAJC5, PRPF38A, MTHFD2, TMEM203, CALB2, NME1, SNX5, NEDD4L, RBM8A, PARL, RAD51C

Gene list: BC-06-CP81_10uM
Dose=10uM, Amitriptyline, 5-HT Reuptake Inhibitors;Nav1.4 (SkM1) Sodium Channel Blockers;Norepinephrine Reuptake Inhibitors targeting SCN4A (Novartis, 2160)
Link: https://pubchem.ncbi.nlm.nih.gov/compound/2160
